# PIK3CG knockdown 96h HA1E

Organism: Homo sapiens
Source: Enrichr library L1000 Kinase and GPCR Perturbations
Set type: genes differentially expressed after knockdown, knockout, mutation or overexpression of the named gene
Resource: https://clue.io/

Up-regulated or higher (300):
ABHD10, ADAM18, ADM2, ADRA1B, ADRA2C, AGAP2, AKAP17A, AKT2, ANGPT4, AP2S1, APOL2, AQP6, ARPIN, ASH1L, AVP, AVPR1B, AVPR2, B4GALT6, B9D1, BCAN, BCL2L10, BCLAF1, BCO1, BMS1, BRMS1,
CACNA1F, CACNA1I, CALY, CAPN10, CBFA2T2, CCDC106, CCDC85B, CCIN, CCN6, CCND1, CCNK, CCNP, CCT4, CD37, CD5L, CDH4, CDK20, CDK5R1, CETN2, CFAP410, CHAD, CHRNA6, CHRND, CHRNE, CLDN11,
CMKLR2, CNNM1, CR1, CRYGD, CSTA, DCAF4, DENND5B, DGKQ, DHDDS, DHX34, DKFZP434A062, DLGAP4, DNAAF1, DNPH1, DOCK5, DRICH1, DSTNP2, DYRK1A, ECT2, EEF1AKMT2, EFNA2, EIF4G3, ELL, ELOVL5, ELP6,
EPM2A, EPO, ERH, ERN2, ESR1, ETAA1, ETV1, EXD3, EXTL1, EXTL3, FAAP24, FAM182B, FAM215A, FAM76A, FBXO9, FCAR, FGF6, FIP1L1, FOXC2, FOXD3, FSCN2, FSTL4, FUT2, FUT5, GAST,
GCGR, GDI2, GJB1, GJD2, GK, GLE1, GLP1R, GLP2R, GMEB2, GNAT1, GNG7, GOLGA5, GOLGA8G, GPR135, GRIK5, GTF3C2, HCG9, HGC6.3, HMGN5, HNRNPR, HOXB6, HPS1, HTR7, IFNA6, IGLV6-57,
IKBKG, INCENP, INTS5, ITGA2B, JAK3, KCNG1, KCNJ14, KCNQ3, KHSRP, KIAA0087, KIAA0485, KLF17P1, KLHL11, KPLCE, KSR1, LBP, LCN1, LMTK2, LOC100129250, LOC100129648, LOC100170939, LOC441204, LOXL3, LRP5L, LTB4R,
LUZP2, LY6G5C, MARCKSL1, MBP, MCL1, MCM10, MECR, MIIP, MLLT10, MMP17, MORN1, MOS, MRPS18C, MTF1, MTNAP1, MYBBP1A, NDUFAF7, NDUFB6, NEU2, NEUROG2, NEUROG3, NFATC2IP, NGF, NOP14, NOVA2,
NPHP4, NR5A1, OCA2, OGFR, OSBPL7, OTUD7B, PACRG, PDCD1, PDCD6, PDIA2, PDPK1, PELP1, PGS1, PICK1, PIK3CG, PIN1P1, PKD2L2, PKNOX1, PLEKHA2, PLEKHH3, PLG, PLP1, POLR1F, PPARA, PPCDC,
PPIP5K1, PRKACG, PRMT3, PRPF19, PRR34, PRSS22, PSTPIP1, PTDSS2, RAB35, RANGAP1, RASIP1, RBM10, RBM19, RBMXL2, RCC1, REST, RFX1, RFX2, RIBC2, RNF111, RPL10L, RPL13A, RPL19, RPL21, RPL29,
RPL41, RPL7, RPS18, RPS19, RPS28, RPS4X, RRP9, RTEL1, S100A6, S1PR2, S1PR4, S1PR5, SCN2B, SEC14L4, SECTM1, SERPINB3, SERPINB4, SH2B1, SHBG, SIRT5, SLC10A3, SLC22A14, SLC25A42, SLC2A11, SLC2A2,
SLC5A5, SNTG2, SNX2, SON, SPPL2B, SPR, SPTBN2, SSTR1, STAG2, STAU1, TAF1, TAFAZZIN, TBC1D10B, TEX13B, THAP3, THNSL1, TMCO6, TMEM123, TMEM160, TMEM231, TMPRSS11D, TNFRSF10D, TNIP2, TONSL, TOR1B,
TRMT61A, TRMU, TSGA10, TTC21B, TTLL12, TTLL5, TTTY14, TUBGCP2, TUT1, UGT2A3, UXT, WAC, WDR46, WRAP53, YJU2, ZBTB1, ZBTB5, ZC3HAV1, ZMYND10, ZNF205, ZNF274, ZNF280B, ZNF84, ZPBP, ZZEF1

Down-regulated or lower (300):
ABCA11P, ABRAXAS2, ACKR2, ADAM5, ADARB1, ADGRB3, AFAP1, AKAP5, AKAP6, AKIRIN2-AS1, ALG8, ANXA2P3, AOC3, APIP, ARHGEF10L, ARMC9, ARMH3, ARSB, ASB1, ASIC2, ATG16L1, ATP2C1, ATP5F1B, ATP6V0D1, ATP9B,
BARX2, BID, BMP3, BTD, CACNA2D1, CALCR, CBX5, CCNJ, CD2BP2, CD44, CD80, CDC20, CDC25A, CDKL2, CELF2, CHRM5, CLASP1, CLCN4, CLTC, CMAS, CNGB3, COX10, CSNK2B, CST1, CYP4A22,
CYP7B1, DAB1, DDAH1, DDRGK1, DEFA6, DENND4A, DGKE, DHX16, DHX40, DIAPH3, DISC1, DLGAP1, DMD, DNAJB12, DOC2B, DPF3, DPP3, DRD2, EDAR, EDC3, EDEM1, EEF1AKMT3, EEF1G, EFHC2, EFS,
EIF3J, EMC1, EMC3, EMILIN2, ENTPD5, EP300, ERBB2, ESD, EXOG, FABP2, FAM131B, FAR2, FBXO22, FCF1, FILIP1L, FKBP4, FKBP6, FOXH1, FSCN3, FSTL1, FTSJ3, FXYD7, GALT, GCHFR, GCLM,
GGCX, GHSR, GIGYF2, GJB3, GLB1, GLI1, GNAS, GNG13, GPR75, GRIA4, GYS2, H1-6, H4C6, HAO2, HAUS6, HDAC3, HMGCL, HOXC13, HOXC5, HRH1, HS3ST3B1, HTR3B, IKZF3, INTS14, ITFG1,
ITPKC, KAT5, KCNN1, KCNS3, KIR3DX1, KPNA1, KRT37, KRT38, LARGE1, LGALS1, LIN7B, LOC100131298, LOC100507164, LOC145678, LPA, LRFN3, LRRC37BP1, MAN2B2, MCF2L-AS1, MCTS1, MED13, MED14, METTL13, MIR622, MISP,
MKRN1, MLPH, MMP20, MR1, MRPS10, MRPS18A, MS4A5, MSL2, MYEF2, N4BP2L1, NAPG, NCAM1, NCOR1, NDC1, NDUFA13, NDUFA9, NDUFB2, NECAB3, NEK3, NELFE, NETO2, NHLH1, NKAPD1, NOL10, NPAT,
OAZ3, OLFML3, OMP, OPLAH, OR12D2, OR7A5, OS9, OTULINL, PAAF1, PAFAH2, PBX2, PCBP3, PCDH1, PCIF1, PDE9A, PDHX, PEX19, PLEKHA5, PNLIP, PNLIPRP1, POLR2K, POLR3K, POU3F1, PPP1R17, PRDM13,
PRKAA1, PRKG2, PRO2012, PSMA2, PSMA7, PSMB6, PSMC1, PSMC5, PTPN9, PTPRE, PXDN, RAD51B, RARRES1, RBMS2, RFPL3, RFTN1, RGS6, RNASEH2B, RNF170, RPL30, RRAGB, SAP18, SART1, SCIN, SCN7A,
SCUBE2, SDC1, SELP, SERPINF2, SIRT1, SLC28A2, SLC30A4, SLC44A1, SLC52A2, SLFN12, SMCP, SMUG1, SNX10, SORBS1, SORCS3, SOX18, SOX2, SPAG1, SPC25, SRD5A1, SRRM1, SSTR2, STAMBPL1, STXBP6, SYNGR4,
SYNJ1, TAAR2, TBX6, TCP11L1, TEP1, TEX41, TGFA, THSD4, THTPA, TLR5, TMC5, TMCO1, TMED7, TMEM254, TMEM39A, TMF1, TNNI3K, TOPBP1, TPT1, TRAPPC3, TRIM3, TRIM58, TRPA1, TRPV2, TSBP1,
TSG101, TTPA, TUBAL3, TUBGCP4, TXNRD2, TXNRD3, USH1C, USP24, USP27X, VAMP4, VSX1, WWP2, YIPF4, YIPF6, YTHDC2, ZKSCAN3, ZNF143, ZNF234, ZNF343, ZNF442, ZNF443, ZNF667, ZNF79, ZW10, ZXDC
